Organism: Homo sapiens
Source: Enrichr library LINCS L1000 Chem Pert
Set type: genes differentially expressed after treatment with a drug or compound
Resource: https://clue.io/

Up-regulated or higher (169):
CALM3, TCERG1, GYG2, MNAT1, DTNA, CNOT6, ST6GAL1, C2orf42, EDEM3, CHEK1, CACNB2, SH3BP5, ARHGAP33, CD44, GOSR1, CYP51A1, DICER1, HCG4, CCND1, ASIC2, CARMIL1, CORO1A, PHKB, GDI2, SORBS1,
CAPZA2, ERG, DNAI2, PPIB, GNAS, ZNF586, BAP1, IKBKB, CCL25, APOO, CEACAM1, PPIL2, CENPI, ETV5, AMDHD2, ZFAND5, CGREF1, CCND3, PSMB8, ARHGAP28, SLC14A2, RAB27A, GTF2H3, CMC2, HNRNPL,
EDA, STK38, RFX1, CACNG4, BTN2A2, AURKB, EPOR, BIRC2, LAP3, LST1, EZH2, C5, BATF, GPR107, FSCN1, TAF4, NREP, FBXL12, ADGRE5, SOX11, RHOV, ARRB2, ARID1A, PTK2B, ELAC2,
MELK, AQP1, DERA, EMC7, APOE, BSPRY, HNF4G, PRKAG2, ATP11A, GADD45A, ARHGEF3, ANKRD36BP2, BTBD3, ASXL2, PAIP1, NPAT, PPID, JPT2, HIGD2A, FN1, ATG13, NRG1, NEUROG3, TRAPPC3, C11orf71,
HSPG2, EN1, NABP1, NPC1, CDKN1C, CCHCR1, PPP2R5C, EGF, ENDOU, NXT1, C3AR1, EAF2, DBH, TLCD3A, UBQLN2, MPIG6B, NOTCH1, CTRB2, REEP5, CTBP1, GABRA3, PHGDH, GTF2E2, IQCH, APPBP2,
CRKL, VWA7, BBX, DPM2, SZRD1, KIF5C, CA7, GPR22, ADCYAP1, HERC6, NPR2, APBA1, NUSAP1, GNA11, DSG2, DSN1, AZGP1P1, AP2S1, HSP90B1, GFAP, LRPAP1, HNRNPF, UBE2C, PTPN13, POLE2,
BCLAF1, NQO2, KNL1, PODNL1, CCDC81, RAD51C, ATP1A1, ARIH1, RIMS2, CFH, CAB39, ARHGAP35, CST8, PRRC2C, IFNA14, HEMK1, HAVCR1, HLF, NCR3

Down-regulated or lower (89):
AAMDC, ABCC8, ABCD3, ACOT7, ADAM28, ADO, AHR, AKAP13, ALDH6A1, AOX1, APAF1, APOC4, ARFGAP1, ARHGEF17, ASGR2, ATP9A, ATXN2, B9D2, BLOC1S1, BRCA2, BRD3OS, C2, CASKIN2, CASP3, CD164,
CD33, CD47, CDC27, CDC42, CENPM, CHL1, COMT, COX7A2, COX7B, DAG1, DAXX, DDX17, DDX27, DEGS1, EGFR, ERAP1, ERG28, EVX1, FERMT2, FOXD2, GABRP, GP9, GUF1, GZMK, H2AC8,
HESX1, HILPDA, HPN, HROB, HUNK, ID3, IPO9, JMJD6, KAZN, KRT85, LAGE3, LPGAT1, LSR, METTL4, NCK2, NOC2L, NR4A3, PFKL, PGRMC1, PID1, PIN1, PNLIPRP1, POP4, PPFIBP2, PPIA,
PRDM16, PRMT8, QKI, RAB27A, RINT1, RPAP1, SCARB1, SEC61A2, SNHG20, SNTB2, STAT5B, TMEM165, ZSCAN18, ZSCAN2

Gene list: CPC006 NCIH596 6H-BRD-K92317137-10.0
